Organism: Homo sapiens
Source: Harmonizome dataset CMAP Signatures of Differentially Expressed Genes for Small Molecules
Set type: small molecule perturbation
Association: gene-small molecule associations by differential expression of gene following small molecule perturbation
Measurement: gene expression by microarray

Increased expression (98):
DLX2, SERTAD3, FOS, SLC38A2, EED, ADM, NR4A1, RHOBTB3, PNRC1, DUSP1, EWSR1, KLF6, TCF25, MAFG, TGFB2, HNRNPD, MDM2, OVOL1, JUN, SIK1, EGR1, GADD45B, SRSF5, NR4A2, PRSS22,
IFIT1, ZNF335, BCL6, PGLYRP1, CLK1, MCL1, KLHL20, GRB7, GREB1L, EFNA1, ZFAND6, SLC6A6, OR2B6, MED6, CYP1A1, IRS2, RASSF1, GEM, YRDC, CCN2, IP6K2, CLK4, SOX9, ID1, SMAD7,
N4BP2L2, IER2, SKIL, SWAP70, ZNF143, SLC19A2, ATF3, CLDN1, PLEKHM1, HIC2, HOXC13, AVPI1, TENT5A, ANKRD55, ID3, STS, PKNOX2, THBS1, NUP160, RGS16, CDK19, HBP1, C4BPA, FOSL2, AMOTL2,
AKAP8L, ZMYM2, CA4, CYP1B1, RARA, JUNB, MAFF, NACA, EPHA2, ARTN, CD47, CCN1, EDN1, KLF10, ID2, YTHDC1, DUSP4, STX3, KLHL24, NEAT1, ARNT, PPP1R15A, TXNIP

Decreased expression (100):
ACTR8 ADAT1 ADPRM ANKEF1 ANKRD46 ANKZF1 ARMCX1 ASTN2 BBX BMP4 CABYR CANT1 CHAC1 DEAF1 DET1 DNAAF2 DUS2 EIF2B3 ERCC5 FADD FAM30A FAM86B1 FAM86C1P FANCF GEMIN4
GEMIN6 GPALPP1 GTF2E1 HPS6 HSPBAP1 IDH1 IFIT5 IRAK4 KRCC1 LIAS LINC00339 LOC100287590 LRRC8D MCRS1 MKKS MRPS31 MTHFSD NAP1L2 ORC3 OXSM PAAF1 PAGR1 PALB2 PARP4 PCDHB3
PER3 POLR1HASP POP1 PPP1R3D PRR15L PRR3 PTCD2 PTK6 PUS7L RDH14 RHOBTB1 RNASEL RPUSD2 RSAD1 SCO2 SLC33A1 SLC37A4 SOWAHC STARD13 STARD7 SYT17 TBC1D31 TFB1M THNSL1 TNFRSF21
TRIM27 TRIM45 TRIM5 TRMT1L TSEN2 UNC119 WDR3 WDR37 WDR5B XBP1 ZBED8 ZBTB24 ZC3H4 ZCWPW1 ZFP30 ZFP69B ZKSCAN4 ZNF23 ZNF239 ZNF248 ZNF302 ZNF696 ZNF74 ZNF778 ZSCAN9

Gene list: digoxigenin-5640
